# CPC018 A549 6H-ski ii-10.0

Organism: Homo sapiens
Source: Enrichr library LINCS L1000 Chem Pert
Set type: genes differentially expressed after treatment with a drug or compound
Resource: https://clue.io/

Up-regulated or higher (56):
INF2, MSX1, ERLIN1, ALMS1, OSER1, C2CD5, ENSA, RPA2, FZD1, FBXO11, DNTTIP2, CYP3A43, MAP2K2, EDA, FSCN1, SNCA, DBH, CBLL1, ANGEL2, DDB1, APEH, B3GALT4, DCAF10, TGFB2, ING1,
TRIM13, EI24, KCNK5, NFIB, EPAS1, ADH5, NCR3, ITGA8, MTMR7, CCL17, XK, SLC27A3, NPY, MNAT1, ASRGL1, CCL25, FBXO9, ALDH7A1, GRID2, ATP11B, NQO2, FERMT2, CYP2W1, NBR1, MAPKAPK5-AS1,
MAIP1, CORIN, APMAP, C5, PAIP1, CDHR1

Down-regulated or lower (35):
ACO2, ACRV1, ACSBG1, ADCK2, ADGRB3, ALOX5, ANKRA2, AOAH, AP1S1, AP1S2, ARHGAP15, ARHGAP19, ARHGAP32, ASXL2, ATP6V0E1, ATP9A, BABAM2, BRCA2, CACYBP, CALY, CCHCR1, CD86, CD8A, CXCL2, DAXX,
DNAJC1, DNPH1, FASTKD5, FN1, HAVCR1, IL15, MAP2K3, MBNL1, NRF1, RAB11FIP2
